Methscopolamine
Homo sapiens, Enrichr library LINCS L1000 Chem Pert Consensus Sigs

Set type: genes differentially expressed after treatment with a drug or compound
Resource: https://maayanlab.cloud/sigcom-lincs/#/Download

Up-regulated or higher (244):
ABHD17A, ACTA1, ADORA2B, AEBP1, AKAP12, AKAP8L, ALCAM, ALDH1A3, AMIGO2, ANGPTL2, ANXA6, APOD, APOE, ASPN, ATP2A3, BACH2, BAX, BBOF1, BCL2L1, BST2, BTBD3, CASD1, CBR3, CCDC85B, CCN2,
CCNE2, CD9, CDC42, CEMIP, CHMP6, CHST15, CILP, CKM, CLDN3, CLDN4, CLEC11A, COL10A1, COL11A1, COL16A1, COL2A1, COL3A1, COL6A2, COL9A3, COMMD4, COMP, COPE, CRIP1, CRIP2, CSNK1E, CSTA,
CTSK, CXCL12, CYB5R2, CYBA, DACT1, DCN, DCXR, DLD, DLST, DNAJC7, EDNRA, EIF5A, ELF5, ENPP1, EPB41L4B, ERAP1, ERBB4, ESR1, EXOSC4, FABP4, FAM174B, FAP, FCHO1, FOS, FPGS,
FXYD3, GAS1, GDPD5, GNB2, GPM6B, GPX4, GSPT2, GTPBP8, HEY1, HNRNPA0, HNRNPL, HNRNPM, HTR2B, ID3, IDH2, IFI27, IFI6, IFIT1, IFIT5, IFITM1, IMP3, INHBA, INSIG1, IRF7, IRS1,
IRX5, ISG15, ISG20, ISLR, ITGBL1, KAT6A, KLF2, KLHL41, KRT14, KRT15, KRT5, LAMP5, LOXL1, LPL, LRRC15, LTB, LTBP1, LUM, LZTFL1, MAGEA12, MAGEA3, MAGEA6, MARCKSL1, MARK1, MAX,
MB, METRN, MFAP2, MLF1, MLPH, MMP11, MNAT1, MOXD1, MT1E, MX1, MX2, MYB, MYBPC1, MYL1, MYO5C, NAP1L3, NAT1, NDN, NFIB, NR1D2, NR2F1, NVL, NXN, OAT, OSR2,
PAPSS2, PARP12, PCLAF, PCSK1N, PCTP, PDGFRA, PDGFRL, PDLIM3, PDLIM4, PEG3, PENK, PIP, PLCB1, PLEKHB1, POLE3, POLR2I, POSTN, PPIB, PPP1CA, PRDX2, PRKAR2B, PRKCZ, PRMT1, PRR7, PSD3,
PTGES, PTGIS, PUDP, RBM3, RBP1, RCAN1, RCN2, RELB, RHOB, S100P, SCAND1, SCGB2A1, SCGB2A2, SCUBE2, SCYL3, SERPINF1, SERTAD2, SFN, SFRP4, SIAH2, SIX1, SLC2A10, SLC39A6, SLC39A8, SMARCD2,
SNAPC1, SPIB, SPRY1, STAP2, STK10, STXBP2, SULF1, TAGLN, TCFL5, TFAP2C, TGIF2, THBS1, THBS2, THBS4, TIMM17B, TMED9, TMEM204, TNNC1, TNNC2, TNNI2, TNNT1, TPBG, TRAPPC8, TSPYL4, TSPYL5,
TTN, TWF2, U2AF1, UAP1L1, UBE2I, UBE2M, UBE2S, USP11, USP18, VCAN, WIF1, WNT4, YPEL1, ZC2HC1A, ZCCHC24, ZFPM2, ZNF423, ZNF586, ZNF91

Down-regulated or lower (248):
REG1A MYO10 MGLL SULT1C2 NCKAP1 SLAMF7 TM4SF4 PHLDA2 PIK3CA C1GALT1 HSPB8 SPP1 NTS MAP7 CPA3 SCG2 TGFB1 BIRC3 P3H2 USH1C ANPEP CAPG ABCC2 MAN2A1 LRP10
SST EIF5B PGAP3 C1QB CD44 RALB TMEM185B CYTIP SLC7A7 SLC7A1 KYNU KCNK3 CXCL5 SH3YL1 MMP12 GABRE IDO1 CDH16 IGF2BP3 PFKP VSIG4 ACSL4 E2F2 IPO13 FGB
OSMR DEFB1 RGS5 KCNN3 SLC3A1 CLDN1 LGALS3 DCBLD2 DUOX2 TGFBR2 ASCC3 EHBP1 PAK1 TUBB2A PCDH17 SRGN EMC2 DHCR24 SEMA4D HLTF EPS8L3 FABP1 SMARCC2 LMO3 PDZD8
ALOX5AP FOLR1 SLC6A14 CAMK2N1 CDH6 CAV2 GALNT12 GADD45A RND3 WT1 PCK1 ANXA4 SOD2 NCK1 HSPA4 FKBP9 IFI16 METTL8 CD209 SAMSN1 STC1 TGFBI MSN FCGR3B STAB1
STX4 L1CAM DEFA5 CXCL3 DEFA6 CTNND1 CYP3A5 RNF128 TLN1 KRT20 AHNAK2 REG1B CAV1 TMEM176B S100A11 CDH17 ZC3H12A GALNT2 GRIA2 MEIS1 C3 CEACAM7 CLCA1 GRB7 TTC3
ELL2 RGS1 RNASE1 CXCL1 MUC13 TM4SF20 RAB6B FXYD2 APOB HPCAL1 GNAQ CEACAM5 NNMT RBM34 PPOX GALNT3 PEA15 REG3A PBLD HMGCS1 OSBPL3 CRP CARMIL1 BID SPINK1
ENPP2 SARAF TNFSF10 DDX21 C2 MAST4 SERPINE1 CP DTX4 FGFR2 EIF1AY EHD2 AOC1 ITGA6 SI ANXA13 ANXA1 S100A8 RPS4Y1 SIRPA MET ADAM28 ABCC3 TSPAN8 S100A9
CD58 CTSL CYBRD1 METTL5 TBC1D31 CALD1 PRUNE2 CYP1B1 CXCL2 PDZK1IP1 AKR1B10 KDM5D ALDH1A1 GAL SAT1 JAG1 MYOF VEGFA STEAP3 ASS1 MYCN MTIF2 VNN1 PI3 GOLM1
CFB DAXX AIM2 HSPB6 CDH1 IGFBP1 RUNX3 MS4A4A CDC42BPB AQP1 ITGAV S100A6 TNIK CXCL14 IGFBP5 HABP2 CXCL8 SELENOP NRCAM PXN FGG DAB2 IVNS1ABP PLA1A LGALS4
FOSL1 IL33R PNOC PTHLH TM4SF1 SCD5 CTSC TNC GPX3 ABCC4 PCSK1 SERPING1 CLC CCL20 SCD ALDOB FRS2 AGTR1 MTERF3 TMPRSS2 CREB3L2 DAPK1 TGM2
